Organism: Mus musculus
Source: Enrichr library SysMyo Muscle Gene Sets
Set type: genes differentially expressed in disease samples or models against controls
Resource: http://sys-myo.rhcloud.com/

Up-regulated or higher (8):
- Asns (asparagine synthetase)
- Gdf15 (growth differentiation factor 15)
- Chac1 (ChaC, cation transport regulator 1)
- Mthfd2 (methylenetetrahydrofolate dehydrogenase (NAD+ dependent), methenyltetrahydrofolate cyclohydrolase)
- Bex1 (brain expressed X-linked 1)
- Bdh1 (3-hydroxybutyrate dehydrogenase, type 1)
- Trib3 (tribbles pseudokinase 3)
- Nmrk2 (nicotinamide riboside kinase 2)

Set: MGS885 Murine age4wk heart frataxin KO v WT GSE31208
Study: GSE31208
